Set: CPC010 PC3 24H-BRD-A37735495-10.0
Species: Homo sapiens
Database: Enrichr library LINCS L1000 Chem Pert
Set type: genes differentially expressed after treatment with a drug or compound
Resource: https://clue.io/

Up-regulated or higher (36):
- A4GALT (alpha 1,4-galactosyltransferase (P1PK blood group))
- ABCA4 (ATP binding cassette subfamily A member 4)
- ACTG1 (actin gamma 1)
- ALDH3A2 (aldehyde dehydrogenase 3 family member A2)
- ARHGAP26 (Rho GTPase activating protein 26)
- ARIH2 (ariadne RBR E3 ubiquitin protein ligase 2)
- AZGP1P1 (AZGP1 pseudogene 1)
- BCR (BCR activator of RhoGEF and GTPase)
- C2CD5 (C2 calcium dependent domain containing 5)
- CMAS (cytidine monophosphate N-acetylneuraminic acid synthetase)
- CPD (carboxypeptidase D)
- DENND2D (DENN domain containing 2D)
- DICER1 (dicer 1, ribonuclease III)
- DR1 (down-regulator of transcription 1)
- EDA (ectodysplasin A)
- FAM149B1 (family with sequence similarity 149 member B1)
- GNAT1 (G protein subunit alpha transducin 1)
- IGHM (immunoglobulin heavy constant mu)
- ITGA4 (integrin subunit alpha 4)
- JAK1 (Janus kinase 1)
- KDM4B (lysine demethylase 4B)
- KDM6A (lysine demethylase 6A)
- KIF5C (kinesin family member 5C)
- LAP3 (leucine aminopeptidase 3)
- NFATC4 (nuclear factor of activated T cells 4)
- NOX4 (NADPH oxidase 4)
- NPM1 (nucleophosmin 1)
- NR3C1 (nuclear receptor subfamily 3 group C member 1)
- NRL (neural retina leucine zipper)
- PLCE1 (phospholipase C epsilon 1)
- REX1BD (required for excision 1-B domain containing)
- RTN3 (reticulon 3)
- SYTL2 (synaptotagmin like 2)
- TADA3 (transcriptional adaptor 3)
- TJAP1 (tight junction associated protein 1)
- WASHC3 (WASH complex subunit 3)

Down-regulated or lower (67):
- ACSBG1 (acyl-CoA synthetase bubblegum family member 1)
- ACTB (actin beta)
- ADAM5 (ADAM metallopeptidase domain 5 (pseudogene))
- AKR1C1 (aldo-keto reductase family 1 member C1)
- ALDH9A1 (aldehyde dehydrogenase 9 family member A1)
- ALDOA (aldolase, fructose-bisphosphate A)
- AMACR (alpha-methylacyl-CoA racemase)
- AQP1 (aquaporin 1 (Colton blood group))
- ASB1 (ankyrin repeat and SOCS box containing 1)
- ATRX (ATRX chromatin remodeler)
- AURKA (aurora kinase A)
- BABAM2 (BRISC and BRCA1 A complex member 2)
- BAIAP2 (BAR/IMD domain containing adaptor protein 2)
- BHLHE40 (basic helix-loop-helix family member e40)
- BLCAP (BLCAP apoptosis inducing factor)
- BTC (betacellulin)
- BTN3A1 (butyrophilin subfamily 3 member A1)
- C2CD2 (C2 calcium dependent domain containing 2)
- CACNB1 (calcium voltage-gated channel auxiliary subunit beta 1)
- CALR (calreticulin)
- CALU (calumenin)
- CASP10 (caspase 10)
- CCL5 (C-C motif chemokine ligand 5)
- CD47 (CD47 molecule)
- CD84 (CD84 molecule)
- CDKL5 (cyclin dependent kinase like 5)
- CDKN1C (cyclin dependent kinase inhibitor 1C)
- CES3 (carboxylesterase 3)
- CHIC2 (cysteine rich hydrophobic domain 2)
- CHRNG (cholinergic receptor nicotinic gamma subunit)
- CLDN18 (claudin 18)
- CLINT1 (clathrin interactor 1)
- COL5A1 (collagen type V alpha 1 chain)
- CRB1 (crumbs cell polarity complex component 1)
- CRYZ (crystallin zeta)
- DCAF6 (DDB1 and CUL4 associated factor 6)
- DICER1 (dicer 1, ribonuclease III)
- DUSP3 (dual specificity phosphatase 3)
- EHMT1 (euchromatic histone lysine methyltransferase 1)
- EIF4G1 (eukaryotic translation initiation factor 4 gamma 1)
- ERG (ETS transcription factor ERG)
- ESS2 (ess-2 spliceosome associated protein)
- FDFT1 (farnesyl-diphosphate farnesyltransferase 1)
- GFI1B (growth factor independent 1B transcriptional repressor)
- GFPT1 (glutamine--fructose-6-phosphate transaminase 1)
- HLA-DMA (major histocompatibility complex, class II, DM alpha)
- HOOK1 (hook microtubule tethering protein 1)
- KNG1 (kininogen 1)
- LINC01565 (long independently transcribed non-coding RNA 1565)
- LSR (lipolysis stimulated lipoprotein receptor)
- NNT (nicotinamide nucleotide transhydrogenase)
- NUP133 (nucleoporin 133)
- OXCT1 (3-oxoacid CoA-transferase 1)
- POP4 (POP4 ribonuclease P/MRP subunit)
- PSME2 (proteasome activator subunit 2)
- RAC2 (Rac family small GTPase 2)
- RBM6 (RNA binding motif protein 6)
- RETREG2 (reticulophagy regulator family member 2)
- RRN3 (RNA polymerase I transcription factor RRN3)
- SHC1 (SHC adaptor protein 1)
- SKIC2 (SKI2 subunit of superkiller complex)
- TIMM17B (translocase of inner mitochondrial membrane 17B)
- TOX4 (TOX high mobility group box family member 4)
- TRIM2 (tripartite motif containing 2)
- ZNF451 (zinc finger protein 451)
- ZNF862 (zinc finger protein 862)
- ZNF91 (zinc finger protein 91)
